Organism: Homo sapiens
Source: Harmonizome dataset Carcinogenome Chemical Perturbation Carcinogenicity Signatures
Set type: small molecule perturbation
Association: gene-small molecule perturbation associations by differential expression of gene following small molecule perturbation
Measurement: gene expression by L1000 assay

Increased expression (53):
- PTGS2 (prostaglandin-endoperoxide synthase 2)
- AMDHD2 (amidohydrolase domain containing 2)
- RBM6 (RNA binding motif protein 6)
- ZW10 (zw10 kinetochore protein)
- RRS1 (regulator of ribosome synthesis 1)
- LOXL1 (lysyl oxidase like 1)
- PEX11A (peroxisomal biogenesis factor 11 alpha)
- HBA1 (hemoglobin subunit alpha 1)
- SQOR (sulfide quinone oxidoreductase)
- CNRIP1 (cannabinoid receptor interacting protein 1)
- MCUR1 (mitochondrial calcium uniporter regulator 1)
- CTSZ (cathepsin Z)
- KDM5D (lysine demethylase 5D)
- EIF2B3 (eukaryotic translation initiation factor 2B subunit gamma)
- CDK5RAP2 (CDK5 regulatory subunit associated protein 2)
- POGLUT2 (protein O-glucosyltransferase 2)
- PCOLCE (procollagen C-endopeptidase enhancer)
- LRRC61 (leucine rich repeat containing 61)
- TMEM248 (transmembrane protein 248)
- EIF1AY (eukaryotic translation initiation factor 1A Y-linked)
- MACROH2A2 (macroH2A.2 histone)
- MXRA8 (matrix remodeling associated 8)
- MAGEF1 (MAGE family member F1)
- SFMBT1 (Scm like with four mbt domains 1)
- PHOX2A (paired like homeobox 2A)
- MTARC1 (mitochondrial amidoxime reducing component 1)
- MAGEA1 (MAGE family member A1)
- NAE1 (NEDD8 activating enzyme E1 subunit 1)
- FCHO1 (FCH and mu domain containing endocytic adaptor 1)
- IGF2BP2 (insulin like growth factor 2 mRNA binding protein 2)
- SLC25A2 (solute carrier family 25 member 2)
- ANKRD17 (ankyrin repeat domain 17)
- FKTN (fukutin)
- SLIT2 (slit guidance ligand 2)
- NPIPB6 (nuclear pore complex interacting protein family member B6)
- CTPS2 (CTP synthase 2)
- TMEM186 (transmembrane protein 186)
- GMPS (guanosine monophosphate synthase)
- MED4 (mediator complex subunit 4)
- DDX3Y (DEAD-box helicase 3 Y-linked)
- HOXC10 (homeobox C10)
- DDC (dopa decarboxylase)
- DHX35 (DEAH-box helicase 35)
- CDH11 (cadherin 11)
- COL16A1 (collagen type XVI alpha 1 chain)
- POLR3E (RNA polymerase III subunit E)
- CSAG2 (CSAG family member 2)
- PHOSPHO2-KLHL23 (PHOSPHO2-KLHL23 readthrough)
- RAD54L (RAD54 like)
- THOC1 (THO complex subunit 1)
- IBSP (integrin binding sialoprotein)
- TIMM17B (translocase of inner mitochondrial membrane 17B)
- WDR3 (WD repeat domain 3)

Decreased expression (64):
- CCNB1 (cyclin B1)
- SCYL3 (SCY1 like pseudokinase 3)
- ITGAE (integrin subunit alpha E)
- RNF167 (ring finger protein 167)
- NPDC1 (neural proliferation, differentiation and control 1)
- CNDP2 (carnosine dipeptidase 2)
- UQCR10 (ubiquinol-cytochrome c reductase, complex III subunit X)
- BASP1 (brain abundant membrane attached signal protein 1)
- BAG3 (BAG cochaperone 3)
- MRPS16 (mitochondrial ribosomal protein S16)
- SLC35F2 (solute carrier family 35 member F2)
- HMG20B (high mobility group 20B)
- TUBA4A (tubulin alpha 4a)
- NRIP1 (nuclear receptor interacting protein 1)
- HOXA5 (homeobox A5)
- CRK (CRK proto-oncogene, adaptor protein)
- P2RX5 (purinergic receptor P2X 5)
- C1QBP (complement C1q binding protein)
- PFN1 (profilin 1)
- SGK1 (serum/glucocorticoid regulated kinase 1)
- FAM107A (family with sequence similarity 107 member A)
- CD81 (CD81 molecule)
- PLK1 (polo like kinase 1)
- VWF (von Willebrand factor)
- EMC6 (ER membrane protein complex subunit 6)
- VWA1 (von Willebrand factor A domain containing 1)
- CHI3L2 (chitinase 3 like 2)
- SIRT2 (sirtuin 2)
- CXCL13 (C-X-C motif chemokine ligand 13)
- ACAA1 (acetyl-CoA acyltransferase 1)
- TIE1 (tyrosine kinase with immunoglobulin like and EGF like domains 1)
- HIGD1B (HIG1 hypoxia inducible domain family member 1B)
- WASHC4 (WASH complex subunit 4)
- QPCT (glutaminyl-peptide cyclotransferase)
- USP9X (ubiquitin specific peptidase 9 X-linked)
- HLA-DMB (major histocompatibility complex, class II, DM beta)
- PUDP (pseudouridine 5'-phosphatase)
- PACSIN2 (protein kinase C and casein kinase substrate in neurons 2)
- BCAS1 (brain enriched myelin associated protein 1)
- ACAP1 (ArfGAP with coiled-coil, ankyrin repeat and PH domains 1)
- KLK11 (kallikrein related peptidase 11)
- KDM6A (lysine demethylase 6A)
- MRM3 (mitochondrial rRNA methyltransferase 3)
- NRIP3 (nuclear receptor interacting protein 3)
- HLA-DMA (major histocompatibility complex, class II, DM alpha)
- CLDN5 (claudin 5)
- CPM (carboxypeptidase M)
- TNFSF12 (TNF superfamily member 12)
- NT5C2 (5'-nucleotidase, cytosolic II)
- ARID4B (AT-rich interaction domain 4B)
- EXOC3 (exocyst complex component 3)
- SARAF (store-operated calcium entry associated regulatory factor)
- LOC124905557 (eukaryotic translation initiation factor 1A, X-chromosomal)
- CD82 (CD82 molecule)
- CYB5R1 (cytochrome b5 reductase 1)
- PSMB8 (proteasome 20S subunit beta 8)
- LCK (LCK proto-oncogene, Src family tyrosine kinase)
- CD52 (CD52 molecule)
- FKBP1C (FKBP prolyl isomerase family member 1C)
- NEFH (neurofilament heavy chain)
- NMRK1 (nicotinamide riboside kinase 1)
- PHLDA3 (pleckstrin homology like domain family A member 3)
- IL1RAPL1 (interleukin 1 receptor accessory protein like 1)
- NOCT (nocturnin)

Gene set: CRCGN017_MCF10A.WT.HP_24H:G08
1-phenyl-2-thiourea 34.16 um perturbation at 24 h in MCF10A.WT.HP (Carcinogenome)
